Organism: Homo sapiens
Source: Enrichr library Diabetes Perturbations GEO 2022
Set type: genes differentially expressed in disease samples or models against controls
Resource: https://appyters.maayanlab.cloud/#/Gene_Expression_T2D_Signatures

Down-regulated or lower (147):
- AEBP1 (AE binding protein 1)
- AKT1 (AKT serine/threonine kinase 1)
- ALDH9A1 (aldehyde dehydrogenase 9 family member A1)
- AMIGO3 (adhesion molecule with Ig like domain 3)
- ANAPC13 (anaphase promoting complex subunit 13)
- AP2S1 (adaptor related protein complex 2 subunit sigma 1)
- ASF1B (anti-silencing function 1B histone chaperone)
- ATP8A1 (ATPase phospholipid transporting 8A1)
- B3GALNT1 (beta-1,3-N-acetylgalactosaminyltransferase 1 (Globoside blood group))
- BHLHA15 (basic helix-loop-helix family member a15)
- BMP1 (bone morphogenetic protein 1)
- BSN (bassoon presynaptic cytomatrix protein)
- BUB1 (BUB1 mitotic checkpoint serine/threonine kinase)
- C3 (complement C3)
- C4B (complement C4B (Chido/Rodgers blood group))
- CAD (carbamoyl-phosphate synthetase 2, aspartate transcarbamylase, and dihydroorotase)
- CCNA2 (cyclin A2)
- CCNB1 (cyclin B1)
- CCNB2 (cyclin B2)
- CCNE1 (cyclin E1)
- CD5L (CD5 molecule like)
- CENPI (centromere protein I)
- CHGB (chromogranin B)
- CHPF (chondroitin polymerizing factor)
- CISH (cytokine inducible SH2 containing protein)
- CKS1B (CDC28 protein kinase regulatory subunit 1B)
- CLDN7 (claudin 7)
- CLDN8 (claudin 8)
- CNTN3 (contactin 3)
- CORO2B (coronin 2B)
- CSPG5 (chondroitin sulfate proteoglycan 5)
- CSTB (cystatin B)
- CXCL10 (C-X-C motif chemokine ligand 10)
- DERL3 (derlin 3)
- DHCR7 (7-dehydrocholesterol reductase)
- DNAH8 (dynein axonemal heavy chain 8)
- DNAJB9 (DnaJ heat shock protein family (Hsp40) member B9)
- DPPA3 (developmental pluripotency associated 3)
- E2F1 (E2F transcription factor 1)
- ECT2 (epithelial cell transforming 2)
- EDEM1 (ER degradation enhancing alpha-mannosidase like protein 1)
- EDEM2 (ER degradation enhancing alpha-mannosidase like protein 2)
- EFEMP1 (EGF-like fibulin extracellular matrix protein 1)
- EHHADH (enoyl-CoA hydratase and 3-hydroxyacyl CoA dehydrogenase)
- EIF3I (eukaryotic translation initiation factor 3 subunit I)
- ENOX1 (ecto-NOX disulfide-thiol exchanger 1)
- ESCO2 (establishment of sister chromatid cohesion N-acetyltransferase 2)
- ESYT1 (extended synaptotagmin 1)
- FKBP11 (FKBP prolyl isomerase 11)
- FMO4 (flavin containing dimethylaniline monoxygenase 4)
- GABARAP (GABA type A receptor-associated protein)
- GABBR2 (gamma-aminobutyric acid type B receptor subunit 2)
- GADD45A (growth arrest and DNA damage inducible alpha)
- GALE (UDP-galactose-4-epimerase)
- GDE1 (glycerophosphodiester phosphodiesterase 1)
- GSTP1 (glutathione S-transferase pi 1)
- HOPX (HOP homeobox)
- HRAS (HRas proto-oncogene, GTPase)
- HSBP1 (heat shock factor binding protein 1)
- IKZF4 (IKAROS family zinc finger 4)
- INO80 (INO80 complex ATPase subunit)
- IRF7 (interferon regulatory factor 7)
- IVD (isovaleryl-CoA dehydrogenase)
- KCNK10 (potassium two pore domain channel subfamily K member 10)
- KNSTRN (kinetochore localized astrin (SPAG5) binding protein)
- KRT8 (keratin 8)
- LACTBL1 (lactamase beta like 1)
- LONRF3 (LON peptidase N-terminal domain and ring finger 3)
- LRRC55 (leucine rich repeat containing 55)
- LRRC73 (leucine rich repeat containing 73)
- LRRC8C (leucine rich repeat containing 8 VRAC subunit C)
- LRRTM2 (leucine rich repeat transmembrane neuronal 2)
- LY96 (lymphocyte antigen 96)
- MAFA (MAF bZIP transcription factor A)
- MATN2 (matrilin 2)
- MCTP1 (multiple C2 and transmembrane domain containing 1)
- MELK (maternal embryonic leucine zipper kinase)
- MKI67 (marker of proliferation Ki-67)
- MRPS12 (mitochondrial ribosomal protein S12)
- MRPS18A (mitochondrial ribosomal protein S18A)
- MYC (MYC proto-oncogene, bHLH transcription factor)
- MYDGF (myeloid derived growth factor)
- NDUFA1 (NADH:ubiquinone oxidoreductase subunit A1)
- NDUFB9 (NADH:ubiquinone oxidoreductase subunit B9)
- NEB (nebulin)
- NEK2 (NIMA related kinase 2)
- NOL11 (nucleolar protein 11)
- NPY (neuropeptide Y)
- OAS2 (2'-5'-oligoadenylate synthetase 2)
- OGDHL (oxoglutarate dehydrogenase L)
- OVOL2 (ovo like zinc finger 2)
- PBK (PDZ binding kinase)
- PCBD1 (pterin-4 alpha-carbinolamine dehydratase 1)
- PCBP3 (poly(rC) binding protein 3)
- PDCD10 (programmed cell death 10)
- PEG10 (paternally expressed 10)
- POLD2 (DNA polymerase delta 2, accessory subunit)
- POM121 (POM121 transmembrane nucleoporin)
- PPP1R14B (protein phosphatase 1 regulatory inhibitor subunit 14B)
- PRC1 (protein regulator of cytokinesis 1)
- PRKD1 (protein kinase D1)
- PRLR (prolactin receptor)
- PROK1 (prokineticin 1)
- PRR12 (proline rich 12)
- PRUNE2 (prune homolog 2 with BCH domain)
- PYCR1 (pyrroline-5-carboxylate reductase 1)
- RAB3D (RAB3D, member RAS oncogene family)
- RASGRP1 (RAS guanyl releasing protein 1)
- RGS10 (regulator of G protein signaling 10)
- RIMS3 (regulating synaptic membrane exocytosis 3)
- RNPEPL1 (arginyl aminopeptidase like 1)
- RPL27 (ribosomal protein L27)
- RPL28 (ribosomal protein L28)
- RPL35 (ribosomal protein L35)
- RPS12 (ribosomal protein S12)
- RPS13 (ribosomal protein S13)
- RPS20 (ribosomal protein S20)
- RPS27A (ribosomal protein S27a)
- RPS28 (ribosomal protein S28)
- RPS8 (ribosomal protein S8)
- RPSA (ribosomal protein SA)
- SAMD4B (sterile alpha motif domain containing 4B)
- SEC61B (SEC61 translocon subunit beta)
- SFTPD (surfactant protein D)
- SH3PXD2A (SH3 and PX domains 2A)
- SLC2A13 (solute carrier family 2 member 13)
- SNRPG (small nuclear ribonucleoprotein polypeptide G)
- SNTG2 (syntrophin gamma 2)
- SOCS7 (suppressor of cytokine signaling 7)
- SPCS1 (signal peptidase complex subunit 1)
- SPRED2 (sprouty related EVH1 domain containing 2)
- SRM (spermidine synthase)
- SYCE2 (synaptonemal complex central element protein 2)
- TMED3 (transmembrane p24 trafficking protein 3)
- TMEM255A (transmembrane protein 255A)
- TMEM256 (transmembrane protein 256)
- TNFRSF11B (TNF receptor superfamily member 11b)
- TOP2A (DNA topoisomerase II alpha)
- TPH1 (tryptophan hydroxylase 1)
- TPH2 (tryptophan hydroxylase 2)
- TPT1 (tumor protein, translationally-controlled 1)
- TRABD (TraB domain containing)
- TTYH1 (tweety family member 1)
- UCK2 (uridine-cytidine kinase 2)
- WIPI1 (WD repeat domain, phosphoinositide interacting 1)
- YIF1B (Yip1 interacting factor homolog B, membrane trafficking protein)
- ZNRF2 (zinc and ring finger 2)

Set: GSE59143 PregnantFIslet Mm Chip Islets
Study: GSE59143
